AE-00-WU78_0.1uM
Homo sapiens, Harmonizome dataset NIBR DRUG-seq U2OS MoA Box Gene Expression Profiles

Dose=0.1uM, 1H-Benzimidazol-2-amine, 6-chloro-, 5-HT3 receptor ligand targeting HTR3B, HTR3C, HTR3D, HTR3E (Novartis, 21527)

Link: https://pubchem.ncbi.nlm.nih.gov/compound/21527
Set type: drug perturbation
Association: gene-drug perturbation associations by differential expression of gene following drug perturbation
Measurement: gene expression by RNA-seq

Increased expression (52):
LGALS1, RPS15, RPP21, OLFML3, COX8A, APEH, TUBGCP3, RPL37A, RPL28, LSM7, NDUFB10, APRT, RHOG, PHPT1, S100A6, SSR4, PPDPF, SH3BP4, FAU, SNRPB, CORO1C, RPLP2, CDC20, COX6B1, SELENOW,
SNRPD2, NDUFS4, NDUFA11, EIF5AL1, NDUFA13, NDUFB7, SSNA1, RPS27, EXOSC4, BCAR1, AXL, NDUFA3, PSMB6, TBCB, C12orf57, RPS18, POLR2L, RPL35A, PRAF2, NAA38, CALR, CAVIN1, PRR11, NCSTN, COX5B,
MAP7D1, AURKAIP1

Decreased expression (34):
LRRC37B, TARDBP, ELAVL1, ACTG1, NFKBIA, SSRP1, MTHFD1, FHL2, PRIM2, PRAME, EIF1, EIF4G2, HNRNPAB, MRPL37, CHD1L, EIF3I, RPL11, RPS4X, TOMM34, RBM3, ARF6, RAB3IL1, EEF1A1, HNRNPD, CNDP2,
SPPL2A, NPM1, VOPP1, DNAJC5, TPM1, HRNR, CDK4, RPL3, CREB1
